Gene set: ADRA2C knockdown 96h HT29
Species: Homo sapiens
Database: Enrichr library L1000 Kinase and GPCR Perturbations
Set type: genes differentially expressed after knockdown, knockout, mutation or overexpression of the named gene
Resource: https://clue.io/

Up-regulated or higher (300):
IFIH1, FNDC4, ANKRD36BP2, FBXO41, CBLB, ROM1, FOXO4, TAS2R10, TRBC2, UNC93A, VPS13B, SOCS1, CDH9, ERC2-IT1, TCL6, USP32, FETUB, TRAPPC3, ADGB, TNFSF9, RANBP17, PSMD9, IL21R, LOC57399, SAA3P,
PKD2L2, LATS1, FAM224A, NDST1, RBP3, SERF2, GRM1, ZCWPW1, PLA2R1, SLC18A3, CYP19A1, FOXD3, AHI1, CHMP6, SLC39A9, HOXB3, WASF3, PEX5, EIF3F, MCF2L2, RPL19, ASIC2, LSM14A, TRIM15, PTPRJ,
GNGT1, LPAR4, CACFD1, SLC25A40, RALGAPB, RPL24, PHF20L1, DMRT1, MVD, PAX3, REEP2, SAYSD1, PTCH2, PKDREJ, SNX13, RPS24, CPLANE1, SHMT1, RPS4X, COPB2, NKX2-8, UBE2D4, TAF6L, GPATCH8, RPL12,
OR3A2, NF1, TRPV5, SEC61A2, GPR45, PRM2, ANKRD7, TNKS, DNAJC28, PRKAG1, GPD1, GTF2A1, TMSB10, HUWE1, RAP1GAP, HEXA-AS1, NDUFS3, BTC, SHCBP1L, SOX30, RBKS, TPT1, AXIN1, BRF1, ARF5,
SLC9A3, DHRS7, SPTLC2, GLRX, AP4E1, UBXN1, ABCC6, DEPDC5, NPVF, AMELY, MATCAP2, ZNF280B, UTY, MGAT5, CDKN1A, KLRA1P, CC2D1A, PRKAG2, DTNB, RYR2, TIGD6, ANKH, TRMT9B, TBX5, USP5,
CADM3, TLL1, ATXN3, DHRS7B, CNKSR2, FAM174B, C5, SCN7A, TEX13A, ADRA1A, FH, IL10, WDR7, RPS20, MUC5AC, THRB, PPEF2, RPSA, ENOX2, ARSD, ZNF780B, NME8, MAPKAPK3, TBKBP1, PDE3A,
TIAM1, FBXO22, COPB1, TSPAN4, GABRQ, HPCAL4, KMT5B, ARNT, ZMYM4, NIPAL3, FSTL4, DLG4, PTPN12, WAPL, PPARA, NPLOC4, RGP1, EDEM2, SSUH2, LRRC23, TNP2, N4BP2L1, SLC24A1, PGK2, RFPL1S,
RASSF8, CLTC, PCNX2, PIWIL1, SYNGR3, ZNF460, XIAP, HLCS, OTUD7B, ACSBG2, SOCS3, PHF24, APOOL, RNF32, CADM4, LOC51145, LIG4, HIF1AN, LYRM9, RNF146, ALOXE3, TNFSF15, GPR37L1, ZNF79, RPS18,
DGKE, SAA4, FUT7, LOC257152, OR2H2, RBM34, DRICH1, NR2E3, CTNNBIP1, SP3P, EPPIN, GNAT3, VPS39, LOC157562, FOXN3, FGF12, HLA-DOA, PHF3, VHL, ARFRP1, KCNJ13, PRAMEF10, NUCB2, MADD, TAS2R9,
VPS13D, FRK, TMC7, DDIT4, ZKSCAN5, FGF22, SLC2A8, AVL9, KCND1, GGPS1, AZGP1P1, MTOR, SLC2A6, SLC15A1, DAPK2, TRMT44, HNF4G, CDH20, RAC2, HIF3A, PARD6B, NT5M, PYGO1, GRM7, MTRF1,
RPS10, TTTY14, MS4A5, DTX2P1-UPK3BP1-PMS2P11, SPATA6, ROCK1, LOC100130331, RPL41, SNED1, SPATA1, PIK3C2G, POLD4, GNL3LP1, FAM66D, CFAP68, SLCO1C1, NDUFAF5, DCAF8, CSNK1D, NIPBL, ART3, SPTBN4, RABEP2, CEP162, ADAM22,
HUS1, GAA, FEZF2, LMAN1L, EFR3A, PRKAA2, LOC100505960, CCDC57, OLAH, RPL32, GNAS, TNNI3K, TAF7L, RXRB, ARFIP1, KCNK15, TBL1Y, CFAP43, LOC441204, SLC25A31, IRGC, NAGLU, ASMT, SREK1, SLC25A4

Down-regulated or lower (300):
DDR1-DT, SLC25A17, CYLD, GRIN1, LRRN2, NRF1, JPH2, FXN, HTR4, AFG2B, WT1-AS, RANBP1, ZNF324B, UNC5C, RGS6, EIF2B5, SBNO1, RRAGA, DHX34, KIF2C, CRHR2, TREML2, NPY4R, IFNA14, RBM22,
NPY2R, METTL3, FLJ20712, FOXE3, ITGA2B, PSMC3IP, DRD1, CFAP46, YTHDF1, SNTB2, CEP41, MUSK, CRYBA1, MYCBP, DNAJC8, TLE1, PRORP, SCIN, MCM5, CCR3, OR2C1, POGLUT1, ZIC4, OR5I1, CRYGA,
PCBD1, RBM19, SHH, CT55, TRAIP, MTRF1L, SLC5A7, KNOP1, SPMAP2, NOVA2, LZTS1, WNT6, RREB1, SEC14L3, GON4L, CRACDL, HNRNPM, DBF4B, USP22, UBE2C, FAM76A, RPL21, COBLL1, RBFA, ZNF215,
PARVB, EFNA2, RPUSD2, NCAPH, C1orf35, CDK1, CRYBB2P1, ACKR2, AVEN, BMP8A, TAS2R7, SMAD6, TRD, POU6F1, ADRA2B, EIF2B1, HTR2C, HMGB1, CBX2, ZC3H7B, PLEKHG3, P2RX3, TRADD, SLC25A30, LINC01711,
ALLC, LSM5, WDR4, RARB, RCL1, ZNF764, PCDHB3, SRSF3, GPR4, TMEM50A, CASP10, RBM4B, BRCA1, PIN1P1, DIDO1, DDX28, ADGRG3, H2AC4, PTTG3P, LFNG, INPP4A, GJA5, CSRP1, E2F1, PFKFB4,
CNOT4, CAPN15, CALM2, OPRM1, FARS2, GRIK4, FBXL18, PPY2P, PCDHGA8, TMEM109, CLDN14, KIF20B, RHO, SLC25A13, QRICH1, DCAF1, RAB40AL, RPL37, SRP9, ERCC6L, STUB1, NCAPH2, LUZP1, CDON, EBLN2,
METTL17, SPATA6L, MAU2, VAC14, CCDC15, DUT, ZNF235, POU3F4, SLC12A4, CHAT, PLAA, CDC20, MAPK4, DCAF15, ZNF778, CNOT9, FANCA, NPAT, FCGR2C, CMKLR2, AURKA, RPLP1, KLF12, ZNF695, TRMO,
ZNF574, NKX2-5, ACOT11, UMPS, GTSE1, DEPDC1, DUSP21, SARDH, IGHG1, CCL16, POU6F2, EIF1AX, ACTR5, NET1, KCNK7, DTYMK, CHRNA4, NGDN, SMC1A, ILF3, NEUROD4, OR2B6, DNMT1, SDHD, POLR2D,
MTNR1A, RPL39, CEACAM3, PAX7, CNGB1, PSME2, RGSL1, ZNF440, RAD54L2, HS6ST1, XRCC6, CSE1L, ANGPT4, PIDD1, HJURP, TCERG1, COQ8B, GP6, TTC22, GSN-AS1, PYHIN1, GUCA1A, TCOF1, TAPT1, ONECUT1,
NASP, F2RL3, LCAT, NR5A1, ID2B, CDCA8, NDOR1, EPHA5, MYCNOS, HRH3, AKAP5, TIMELESS, CDC25B, TMF1, CDKN1B, UBA3, TECTA, OR10H2, KRT38, CD320, RAC1, CSTF1, PDPK1, RPS29, ZNF35,
HES2, ELP1, ADCYAP1, SP2, SMIM8, GRIN2B, SLC66A3, HSPA8, RPS6KA6, CABP2, DLC1, GINS3, NDUFB2, MDC1, FGF16, KEL, BIRC5, TEX41, AMBN, IPO4, CCNB2, MSI1, CDK2, NPHP1, ADH5,
FAM120C, CLN6, ABL2, EZH2, SUV39H1, CHAF1A, PARP1, PCDHB11, PCDHB1, BUB1, IFNA7, TUBB1, NSMCE4A, G3BP1, DCP1A, UBQLN2, CHRNB3, DMC1, CDC6, LY9, EFR3B, DOC2B, MAPK13, CCDC87, PRMT2IP
